ATR_knockdown_120_GSE27869
Homo sapiens, Enrichr library Kinase Perturbations from GEO

Study: GSE27869
Set type: genes differentially expressed after knockdown, knockout, mutation or overexpression of the named gene
Resource: http://www.ncbi.nlm.nih.gov/geo/

Up-regulated or higher (300):
CNTFR, XRCC6, BLNK, EARS2, CCNT2, METTL17, REEP4, ATCAY, MEIS3P1, MTCH2, RPS3, NOTCH2NLA, CTSL, ZNF548, CGGBP1, CDYL, PTDSS1, DYNC1LI1, TONSL, KRTAP4-12, RIMS3, ENOX2, CRX, GYPA, PIGB,
PYROXD1, ITGB1BP1, KMO, GABPB1, SMIM7, OVGP1, SRXN1, SPIN3, PAAF1, UBXN7, BMP2K, GUSBP3, RTBDN, TTI1, DAP3, SLFN12, TMA7, SS18L1, ARL5B, RPL10A, PSMA4, LIG3, ATRAID, TSPYL2, RAB6B,
GEMIN2, FEV, PDLIM4, LCOR, ATP5MC3, TNFRSF11B, TARBP1, JAK2, ZNF26, ELOVL5, RDH14, SLC25A21, VBP1, GCKR, WASF1, PRPF18, PPP1CA, PIP4P2, CHMP2A, UBXN1, PDE6G, GDI2, SPCS1, TGM2, FEZ1,
CMC2, ZNF692, CCT3, C3orf36, OCEL1, RNASEH1, RPUSD1, KNL1, TMEM127, CTDSPL, ATG14, VPS13D, SERHL2, RPS27, SUGT1, MEIS1, PTCD3, AGGF1, USP47, ESYT2, INPP1, PITHD1, EPHA2, TMEM164, ANKRD28,
ALG2, RHEB, FYCO1, RACGAP1, STEAP2, NDUFA7, TMEM25, ILKAP, LANCL2, NRIP2, DCPS, AK4, LRCH2, NUFIP2, ZNF304, PLP2, CHI3L1, GIN1, PARP16, CST8, EIF3D, VPS16, FRMPD1, RPS16, SNW1,
SNRNP70, EIF4E2, MPP1, PITX3, THUMPD3-AS1, ARFGAP2, SUOX, INTS12, SCRN3, NECAP2, DMAC2, COA1, ODF2L, DYNLL1, PKNOX2, DHRS4, ZBTB20, PPA1, TRIP4, ERICH1, RRAGB, USP20, TACC3, RNF17, LOC81691,
BCAS4, MAST3, LGALS8, GPN2, ASCL3, AAR2, ECHDC1, TEX2, UBAC1, CFAP20, NUDC, PHAX, RTF2, OGFRL1, FHIP1B, CDC73, CDC14A, CSNK2B, IQGAP1, PRPSAP1, PTTG1IP, MBD2, SH3BGRL, PSMF1, RTCB,
ANKRD42, SUSD5, SAR1A, RUNX3, GATC, NKX3-2, SCNM1, RIMS2, STKLD1, IQSEC1, RPS11, PHKA1, FAHD2CP, PARL, HLCS, MTRFR, PCBD2, MAU2, MORF4L2, SNRPD1, SEPTIN2, FITM2, GTPBP10, IDH3G, MRPS21,
KCNV2, ZNF346, INTS4, RPL13A, CASK, RAB11FIP1, ZNF462, SNAPC3, ANAPC15, ARC, FBXL18, GPAT3, DHX38, OGFOD3, VPS9D1, UFSP2, TIMM13, ITM2B, RBMXL1, METTL8, CNR2, TRDMT1, HSF2, HERC3, EFEMP2,
BKGD, TGS1, ZC3H10, RHOF, UBE3A, MRPS10, RFT1, EIF3E, COPE, SPIN1, SEC22A, SDC3, PCCB, GADD45A, KCTD13, AMOTL2, GNB5, EXD3, SGF29, TUFT1, APBA1, RPS24, TMEM143, EVL, ABI3,
ARHGAP19, MKNK1, TAF6L, YME1L1, LINC00667, PSEN1, PHOSPHO1, UIMC1, MTFR1L, TOMM34, SGO2, MTHFR, POLR3C, PSMD4, RESF1, TEAD1, PCP4, WASHC1, TJAP1, DENND3, ARMH3, RAB1A, CXCL8, CCT5, FAM204A,
POLDIP2, ERMP1, PEX10, SERINC3, ESD, ZNF337, WDR33, AMELX, LSM1, PARK7, UBE2G1, DYNLRB1, POLR1E, RBM18, SRD5A3, HHLA2, DYRK1A, RMDN3, SYPL1, PSMA5, POLDIP3, NT5C2, ALKBH3, HMCES, FKBP4

Down-regulated or lower (300):
AADAT, ABCF2, ACOT8, AKTIP, ALAS1, ALG13, ANXA2, AOPEP, AP1S2, APOC4, AQP7, ARFGEF2, ARPIN, ASAP1, ASF1A, ASNSD1, ATP1A1, ATP5F1A, ATR, ATXN2, ATXN3, AURKA, BATF3, BCAR3, BCR,
BICRAL, BRAP, BSDC1, BST1, BTD, BTRC, C19orf12, C1orf115, C6orf47, C7orf25, CAAP1, CAMK2G, CBS, CCL22, CCT2, CDH6, CDS2, CEP43, CEP63, CERS5, CHAD, CHEK1, CHKA, CHRNA5, CISD2,
CLTC, CMA1, CMTR1, COQ2, CORO1C, COX7A1, COX7C, CPT2, CRADD, CREB3L2, CTBP1, CTCF, CTSZ, DBP, DCP1A, DDX6, DENND4B, DUSP14, EEF1B2, EHD2, EID2, EIF2B4, ELF1, ELL3, EMP2,
ENTREP2, EP300, ERGIC2, ESAM, EXOSC4, EXTL2, FAHD1, FARS2, FASTK, FASTKD1, FBXL4, FBXO28, FEZ2, FH, FHL2, FOSL2, FYRD1, GABPA, GALC, GALK2, GALNT11, GGCX, GIMAP4, GOLGA3, GON7,
GPN3, GPR12, GRB2, GTF3A, H3-3B, HAUS1, HELLS, HEXIM1, HGF, HMGB3, HSBP1, HSD17B11, IFI27L2, IGF2BP3, IRAG1, ITPA, JAM3, JKAMP, JMJD4, KBTBD4, KCNS1, KDM8, KRAS, KRT36, KRTAP5-9,
KRTCAP2, LAIR2, LDLR, LINC00963, LMAN2L, LOXL2, LPIN1, LRRC8D, MAD2L1BP, MAP3K7, MCRIP1, MCU, MED31, MED7, MESD, METAP2, MFF, MFSD2A, MGAT1, MMD, MORF4L1, MOSPD1, MPPE1, MR1, MRNIP,
MRPL13, MSL1, MSN, MSRA, MTERF2, MTRF1L, NDUFC1, NDUFS3, NEK9, NFYA, NFYC, NIT1, NOP10, NPL, NPR2, NQO1, NSMAF, NTHL1, NUP54, ODR4, OIP5, OSER1, OSGIN2, P4HA2, PAIP1,
PAPOLA, PCDH18, PCDHGA4, PDLIM5, PDS5A, PELO, PEPD, PFDN5, PHF5A, PHF7, PHKG2, PIGO, PIK3CB, PIP4K2C, PLPP6, POGLUT1, POLE, POU2F3, PPFIA1, PPIL1, PRKRA, PRR34-AS1, PRUNE1, PSMC4, PSMD11,
PSMG4, PTK2B, PTP4A3, PUM1, QDPR, RAB8B, RBM45, RETSAT, RFX5, RHOQ, RIOK2, RLBP1, RMI1, RPAP3, RPL15, RPL32, RPL38, RPLP2, RSRC2, SAMD13, SCARB2, SEPTIN8, SERTAD2, SGK3, SH3BGRL2,
SH3GLB1, SLC25A38, SLC37A1, SLC39A1, SLC67A1, SLC7A6, SLC9A1, SLC9A8, SLFN11, SMAD2, SMYD5, SNIP1, SNX19, SNX24, SNX4, SPATA2, SPCS3, SPIRE1, SPR, SRP72, SS18L2, SSH2, STRN3, SULT1C2, SURF1,
TAF1C, TASP1, TBC1D19, TBL1X, TCTN3, TFPI2, THOC3, THSD1, TIPE1, TM4SF19, TMC7, TMCC3, TMEM183A, TMEM185B, TMEM267, TOGARAM1, TP53BP1, TPP2, TPST1, TPT1, TRAF3IP2, TRIM33, TRMT61B, TSC1, TSPAN3,
TWNK, UBAP2, UBQLN2, UBTF, UCHL3, UTP3, VAPA, VIRMA, VPS25, VPS29, VPS4B, WDFY1, WDFY3, WDR37, WDR41, WDR5B, WSB2, WWP1, YWHAQ, ZDHHC20, ZFP91, ZNF552, ZNF563, ZNF668, ZSCAN26
